# AR-C155858

Organism: Homo sapiens
Source: Enrichr library Proteomics Drug Atlas 2023
Set type: proteins whose abundance changes after treatment with a compound
Resource: https://www.nature.com/articles/s41587-022-01539-0

Up-regulated or higher (143):
SLC25A26, KLF3, TREX1, ZNF776, PPCDC, RNF19B, ABTB1, TRDMT1, COL7A1, HERC1, ACTN3, TRIB3, ODF2L, MRPL55, ZNF445, FN1, ASB1, TSPYL2, MDM2, MATR3, TPGS2, ZNF669, ONECUT2, CMC1, PDZD11,
ZNF175, ANKRD13D, XRCC5, VGF, SH3TC1, TDRD9, TTLL4, PIGH, CCSER1, EGR1, KDM4D, SPEG, SOX12, IFI30, ZKSCAN4, NPHP4, ZNF808, TTN, SUSD1, CEP63, ECT2, DOLK, HPS1, TMEM179B, SASH1,
FAM135A, MSH5, PRPF40B, UPP1, F8, ADCK1, MOSPD3, LMLN, NIPA2, GALNT18, VWA5A, BRWD1, SDCCAG8, ENC1, DTNA, KCTD18, GRHL1, PROS1, CCHCR1, GAS6, FYN, ABHD15, ZFAND3, R3HCC1L, RAB40C,
CHST3, RETREG1, TRIM29, ATP23, FCHO1, SLC25A46, C1QTNF3, ERVK3-1, NR4A1, SPPL3, ZNF341, ZC3H14, TEN1, OSER1, HIPK3, PDIA4, RUBCN, KIFC3, ZNF296, KLHL17, SBSN, MTRF1, PTPDC1, GJC1, SH2B3,
ZNF33A, SMTN, ABCA13, DNAJB5, ZNF584, CDC37, SLC35B1, PITX1, ENDOV, TK2, FBXL20, SELENOW, DUS4L, HERPUD1, RAB26, USP30, FASTK, TNFAIP1, CR2, MTHFR, CHN1, COMMD9, PRODH, ZC3H6, ZNF3,
MYNN, PLEKHA4, KMT2B, CBY1, RAD51D, CCAR2, ZNF749, POF1B, RNF167, ZNF165, LRRC28, CNTLN, RBL2, FAM120C, TBC1D12, ITFG2, PRR3, BORCS5

Down-regulated or lower (147):
ABHD3 ADAM22 ADAMTS7 ADPRH ANKLE1 APBB1 ARL15 ARL6IP6 ATP5PF ATXN7L3B BANF1 BCO2 BORA BORCS6 BPTF BRK1 BSN CALD1 CALM2 CCDC150 CERS4 CFAP410 CHMP1B CHST7 CLTA
COL17A1 COPRS COX5A CRYBG2 CUTA DBI DCAF16 DOHH DPP4 EHF EIF4EBP2 ENO1 ESAM FAT2 FBXO44 FGFR1OP2 GGT7 GLRX GMCL2 GPRC5B GRAMD2B GTF2A1 HAPLN3 HECW2 HSBP1
IFFO2 IFIT1 IFT22 LANCL3 LGALS3 MBNL2 MED8 METRNL MGLL MIF MRPL12 MRPL50 MSX1 MYCBP MYL6 MYPOP NDUFAB1 NENF NMRK1 NOL3 NUCB1 PCDH1 PCDHGA10 PCLO PDLIM3
PFDN4 PFDN5 PIH1D1 PKHD1 PLD6 POLR2J POLR2M POMP PPP1R26 PRELID3B PREX1 PTMA PTMS PWWP3B PYGM RAB11FIP4 RAC3 RBM20 RBMS1 REEP1 RPLP2 RTRAF S100A14 S100A2 SAYSD1
SCNN1A SH3BP5 SIAH2 SLC35C1 SPATA2L ST3GAL6 STMN2 SYNE4 SYNPO TAX1BP3 TCEA3 TGFBR3 TIMM22 TIMM9 TMEM63B TMOD2 TPM2 TPM4 TRIAP1 TRMO TRO TUSC2 TXN2 TYSND1 UQCRB
VAV1 WSB1 YAE1 ZBED5 ZBED6 ZBTB17 ZBTB46 ZCCHC10 ZEB1 ZNF14 ZNF197 ZNF226 ZNF319 ZNF428 ZNF440 ZNF483 ZNF503 ZNF566 ZNF652 ZNF691 ZNF823 ZNF839
